Organism: Homo sapiens
Source: Enrichr library LINCS L1000 Chem Pert
Set type: genes differentially expressed after treatment with a drug or compound
Resource: https://clue.io/

Up-regulated or higher (40):
- ADAM10 (ADAM metallopeptidase domain 10)
- ARID5B (AT-rich interaction domain 5B)
- BBOX1 (gamma-butyrobetaine hydroxylase 1)
- BCHE (butyrylcholinesterase)
- CCNG2 (cyclin G2)
- CDKN1B (cyclin dependent kinase inhibitor 1B)
- CFB (complement factor B)
- CITED2 (Cbp/p300 interacting transactivator with ED-rich tail 2)
- COL5A2 (collagen type V alpha 2 chain)
- FBN2 (fibrillin 2)
- FOSB (FosB proto-oncogene, AP-1 transcription factor subunit)
- FXYD3 (FXYD domain containing ion transport regulator 3)
- GAD1 (glutamate decarboxylase 1)
- GARRE1 (granule associated Rac and RHOG effector 1)
- GGH (gamma-glutamyl hydrolase)
- GPATCH8 (G-patch domain containing 8)
- GPM6A (glycoprotein M6A)
- GPM6B (glycoprotein M6B)
- HLA-DQA1 (major histocompatibility complex, class II, DQ alpha 1)
- IL6ST (interleukin 6 cytokine family signal transducer)
- KDM3A (lysine demethylase 3A)
- KLF4 (KLF transcription factor 4)
- LOXL2 (lysyl oxidase like 2)
- LYRM4 (LYR motif containing 4)
- MEF2C (myocyte enhancer factor 2C)
- MYLIP (myosin regulatory light chain interacting protein)
- NRN1 (neuritin 1)
- PRAME (PRAME nuclear receptor transcriptional regulator)
- RCAN1 (regulator of calcineurin 1)
- ROBO1 (roundabout guidance receptor 1)
- SERPINA3 (serpin family A member 3)
- SNHG32 (small nucleolar RNA host gene 32)
- SPRY1 (sprouty RTK signaling antagonist 1)
- SULF1 (sulfatase 1)
- TMEM47 (transmembrane protein 47)
- TMT1A (thiol methyltransferase 1A)
- TNFSF10 (TNF superfamily member 10)
- TXNIP (thioredoxin interacting protein)
- VCAN (versican)
- ZIC1 (Zic family zinc finger 1)

Down-regulated or lower (33):
- AKAP12 (A-kinase anchoring protein 12)
- C1orf116 (chromosome 1 open reading frame 116)
- CADM1 (cell adhesion molecule 1)
- CCDC86 (coiled-coil domain containing 86)
- CD24 (CD24 molecule)
- CD47 (CD47 molecule)
- CDC25A (cell division cycle 25A)
- CES1 (carboxylesterase 1)
- COL10A1 (collagen type X alpha 1 chain)
- DPYSL3 (dihydropyrimidinase like 3)
- FHL1 (four and a half LIM domains 1)
- HES1 (hes family bHLH transcription factor 1)
- HOPX (HOP homeobox)
- JADE2 (jade family PHD finger 2)
- KLK10 (kallikrein related peptidase 10)
- MALL (mal, T cell differentiation protein like)
- MAOB (monoamine oxidase B)
- NPR3 (natriuretic peptide receptor 3)
- NUP98 (nucleoporin 98 and 96 precursor)
- PPL (periplakin)
- PTPRK (protein tyrosine phosphatase receptor type K)
- RBM15B (RNA binding motif protein 15B)
- RHOV (ras homolog family member V)
- RIMS3 (regulating synaptic membrane exocytosis 3)
- RPS4Y1 (ribosomal protein S4 Y-linked 1)
- SATB1 (SATB homeobox 1)
- SCD (stearoyl-CoA desaturase)
- SFRP4 (secreted frizzled related protein 4)
- SLC43A3 (solute carrier family 43 member 3)
- TACSTD2 (tumor associated calcium signal transducer 2)
- TARP (TCR gamma alternate reading frame protein)
- TRIB3 (tribbles pseudokinase 3)
- TSPYL5 (TSPY like 5)

Gene list: LJP006 SKBR3 3H-ZSTK-474-10
